Organism: Homo sapiens
Source: Harmonizome dataset CM4AI KOLF21J CRISPRi Gene Perturbation Atlas
Set type: gene perturbation
Association: gene-gene perturbation associations by differential expression of gene A following perturbation of gene B
Measurement: gene expression by RNA-seq

Increased expression (201):
OC90, AKR1C2, PIH1D2, SLC6A4, CPB1, TMPRSS4, TMEM88, TAS2R40, GOLGA6A, PCDHGB1, LMOD2, IFNE, RSPH10B, SLC6A20, SLC38A3, CD5, PTGS1, C10orf105, ABCB11, ZNF99, TBX20, LRRC38, CCNB3, TEX13A, CAMP,
PPBP, SIGLECL1, EXO5, SCN2B, PI16, FOXA2, DDN, SLC35G5, SH2D6, POSTN, MS4A18, SMIM9, UMODL1, SPINT4, NEUROG3, OR1D2, LGR5, ADGB, SP7, TNFSF14, SLC25A41, TBATA, FOXR1, KCNJ5, ARHGAP36,
RSPO3, SSTR5, MISP, CD93, PCDHGA9, GBP5, ROPN1B, GPX5, TMIGD1, STX11, KRT80, MLN, MT3, CCDC9B, RHEX, H3C14, H1-8, GARIN1A, PCARE, DNAAF8, GK3, GASK1B, C1QTNF9B, SLC25A2, TLR6,
ZSWIM2, TNFRSF14, LINC02268, SECTM1, CCR4, HBA2, GPR75, TLR4, MIP, LY6H, GAPT, GATA5, LTF, ACE2, GSC, CLDN22, SLAMF6, LOC124903372, CPA3, ISLR, SCGB1A1, IL12A, DSC1, ECM1, TBC1D28,
TECRL, SLC7A4, SEC14L3, DAND5, PPP1R14C, ASTL, FGR, ZMYND10, VWA3B, HMGCS2, CAMK2A, CTAGE1, CXCR6, CLRN2, PAGE2, MAB21L1, RGS11, PCDHGA2, CCL19, CLPS, CHRFAM7A, CCL15, TRPM2, CGA, C10orf90,
CASQ1, MGP, HTR2A, NKX2-8, ZBP1, CNGB1, TRIML1, LY6G6C, JCHAIN, BMP3, KCNA2, NR2F1, EN2, TF, OR10G8, CTSS, APOA5, GPD1, NLRP11, TAF9B, DCST1, CYFIP1, CAPN15, RNF222, KIDINS220,
RDH14, GRPEL1, UPP2, SLC26A5, DCP1B, TMEM220, TTLL12, PPP1R36, UBE2Z, TTC29, CASC3, NPW, CD79B, IKZF2, KNOP1, MYO19, RAPGEF2, DOT1L, CLCN1, SHLD1, KIF5A, PDGFRB, SELENOW, DNHD1, CCDC88C,
TNFAIP2, ALPK2, CHAD, LLGL1, BIRC6, BECN1, DPYSL4, ADTRP, PSD3, SHPRH, ASIC3, INHBC, CYP2E1, GPN1, ZNF579, SMYD3, COMTD1, STAM, ZNF331, LATS2, DDX23, SLC16A3, NOMO1, TRMT44, SOX10,
C16orf96

Decreased expression (98):
NIPAL4, TMEM82, TTC21A, ACTA1, SIM2, CHRNB4, AWAT1, PRSS50, MBOAT4, VIT, SDHAF1, NCMAP, DSG3, MYOM3, CASP4, CORO6, DNAJA3, SLC22A9, TFAP2A, GFI1B, UPK1B, SPMIP10, IGIP, MAP3K4-AS1, PRH2,
PHOX2A, RNF227, AVPR1B, COX7B2, BTNL8, FOXN4, C22orf42, POM121L2, ARL16, CERCAM, ZNF841, H3C4, TMEM171, ZNF892, PRH1-TAS2R14, LCN10, LHFPL5, SMURF2, PRAM1, OAZ3, PADI3, NUSAP1, COL7A1, IZUMO4, ARSI,
SYNPO2, GSTO1, DNAH9, ZNF253, NIFK, IRF6, C2CD4C, DENND6B, LONP2, NCOA6, POFUT3, NAP1L5, ST8SIA4, SGSM2, TMPRSS11E, DKK2, GANAB, FSCN3, PDZRN4, FAM184A, SLC31A2, HAPLN2, FNDC3A, ZBTB5, C6orf141,
PAQR9, C14orf132, FBLN1, RRAS2, PRCC, CCDC172, FIBCD1, SLC16A5, DUSP16, HPS6, NME4, NDUFB10, ALDH1A1, LCMT1, KDM4B, GUCD1, HYCC2, SMDT1, OSBPL3, MYCN, SINHCAF, PI4KB, KHDRBS3

Set: CDO1
cysteine dioxygenase type 1.  (NCBI Entrez Gene Database, 1036)
